Gene list: CPC020 A375 6H-cladribine-10.0
Species: Homo sapiens
Database: Enrichr library LINCS L1000 Chem Pert
Set type: genes differentially expressed after treatment with a drug or compound
Resource: https://clue.io/

Up-regulated or higher (93):
- AASS (aminoadipate-semialdehyde synthase)
- ABCE1 (ATP binding cassette subfamily E member 1)
- ADAMTS7 (ADAM metallopeptidase with thrombospondin type 1 motif 7)
- ADCY2 (adenylate cyclase 2)
- AKR1B1 (aldo-keto reductase family 1 member B)
- AMDHD2 (amidohydrolase domain containing 2)
- AP2S1 (adaptor related protein complex 2 subunit sigma 1)
- APMAP (adipocyte plasma membrane associated protein)
- APOE (apolipoprotein E)
- AQP1 (aquaporin 1 (Colton blood group))
- ARHGAP33 (Rho GTPase activating protein 33)
- ARHGAP35 (Rho GTPase activating protein 35)
- ARL4A (ARF like GTPase 4A)
- ARMC1 (armadillo repeat containing 1)
- ARSD (arylsulfatase D)
- ATP11A (ATPase phospholipid transporting 11A)
- ATP1A1 (ATPase Na+/K+ transporting subunit alpha 1)
- ATP2B3 (ATPase plasma membrane Ca2+ transporting 3)
- AURKA (aurora kinase A)
- BCLAF1 (BCL2 associated transcription factor 1)
- C11orf71 (chromosome 11 open reading frame 71)
- CACNG5 (calcium voltage-gated channel auxiliary subunit gamma 5)
- CALHM2 (calcium homeostasis modulator family member 2)
- CALU (calumenin)
- CAPN10 (calpain 10)
- CARMIL1 (capping protein regulator and myosin 1 linker 1)
- CCDC177 (coiled-coil domain containing 177)
- CCDC59 (coiled-coil domain containing 59)
- CCL25 (C-C motif chemokine ligand 25)
- CCR9 (C-C motif chemokine receptor 9)
- CD44 (CD44 molecule (IN blood group))
- CHD8 (chromodomain helicase DNA binding protein 8)
- CLEC16A (C-type lectin domain containing 16A)
- COPZ2 (coat protein complex I subunit zeta 2)
- CORO1A (coronin 1A)
- DDB2 (damage specific DNA binding protein 2)
- DGCR11 (DiGeorge syndrome critical region gene 11)
- DGCR6L (DiGeorge syndrome critical region gene 6 like)
- DNAAF2 (dynein axonemal assembly factor 2)
- DTNA (dystrobrevin alpha)
- ELAVL2 (ELAV like RNA binding protein 2)
- EN1 (engrailed homeobox 1)
- ENC1 (ectodermal-neural cortex 1)
- FOXC2 (forkhead box C2)
- FOXL1 (forkhead box L1)
- GDF10 (growth differentiation factor 10)
- GLP2R (glucagon like peptide 2 receptor)
- GNL3L (G protein nucleolar 3 like)
- GPR107 (G protein-coupled receptor 107)
- GYS1 (glycogen synthase 1)
- GZMA (granzyme A)
- H4C4 (H4 clustered histone 4)
- HAVCR1 (hepatitis A virus cellular receptor 1)
- HEMK1 (HemK methyltransferase 1, mitochondrial release factors N(5)-glutamine)
- HNF4G (hepatocyte nuclear factor 4 gamma)
- HOMER2 (homer scaffold protein 2)
- HYMAI (hydatidiform mole associated and imprinted)
- IFNW1 (interferon omega 1)
- INTS9 (integrator complex subunit 9)
- ITGB3BP (integrin subunit beta 3 binding protein)
- ITGB5 (integrin subunit beta 5)
- JPT2 (Jupiter microtubule associated homolog 2)
- L1CAM (L1 cell adhesion molecule)
- LAP3 (leucine aminopeptidase 3)
- LPCAT4 (lysophosphatidylcholine acyltransferase 4)
- LRPAP1 (LDL receptor related protein associated protein 1)
- MPC2 (mitochondrial pyruvate carrier 2)
- MYOZ2 (myozenin 2)
- NABP1 (nucleic acid binding protein 1)
- NOX4 (NADPH oxidase 4)
- NPHP4 (nephrocystin 4)
- NPTN (neuroplastin)
- NR1H2 (nuclear receptor subfamily 1 group H member 2)
- NRP1 (neuropilin 1)
- P4HTM (prolyl 4-hydroxylase, transmembrane)
- PATJ (PATJ crumbs cell polarity complex component)
- PGR (progesterone receptor)
- PHKB (phosphorylase kinase regulatory subunit beta)
- PRCP (prolylcarboxypeptidase)
- REG1CP (regenerating family member 1 gamma, pseudogene)
- RGS10 (regulator of G protein signaling 10)
- SIRT3 (sirtuin 3)
- SMNDC1 (survival motor neuron domain containing 1)
- SMYD3 (SET and MYND domain containing 3)
- SPEN (spen family transcriptional repressor)
- STXBP1 (syntaxin binding protein 1)
- TCERG1 (transcription elongation regulator 1)
- TCP10L3 (t-complex 10 like 3 (pseudogene))
- TM4SF1 (transmembrane 4 L six family member 1)
- UBE2C (ubiquitin conjugating enzyme E2 C)
- UTP14A (UTP14A small subunit processome component)
- ZC3H7B (zinc finger CCCH-type containing 7B)
- ZNF586 (zinc finger protein 586)

Down-regulated or lower (55):
ABCC8, ACTB, ADD3, ANKRD27, ARHGEF40, ASB1, ATP5MJ, ATP6V0A1, BAD, BBS4, CASKIN2, CASP10, CCL5, CD47, CDH18, CDKL5, CES3, CHD3, CHRNG, COL5A1, DAXX, DEGS1, DHRS2, DUSP3, EGFR,
ELMO1, FAM184A, FGF18, FPGS, FRMPD4, GABRR2, GFI1B, GPATCH3, GPR25, GPRASP3, H2AC8, H2AZ2, HGF, HROB, KAZALD1, LSR, MARCKS, MYL9, NOX1, OXCT1, PRAMEF11, PRY, PSME2, RPN1, STAT5B,
TCF7, TFDP1, TIMM17B, TMEM258, ZNF862
